Cosmosiin
Homo sapiens, Enrichr library LINCS L1000 Chem Pert Consensus Sigs

Set type: genes differentially expressed after treatment with a drug or compound
Resource: https://maayanlab.cloud/sigcom-lincs/#/Download

Up-regulated or higher (241):
AAMP, ABCE1, ACADVL, ACSM3, ACTB, ACTG2, ADD3, ADGRL2, ADH5, AGBL5, AHNAK, AMT, ANKRD49, ANPEP, ANXA1, AOX1, APLP2, APOBEC3A, ARHGEF9, ARMCX2, ARNT2, ARPC1A, ASPM, ATP10D, BSCL2,
BSG, BUB1, CAD, CALD1, CAPN2, CCL8, CD1B, CD1E, CDC20, CDC42EP3, CDC50A, CDK6, CDKN2C, CHAC1, CHGA, CKB, CLASRP, CLIC4, CNN1, CNN3, COG7, COL3A1, COPS6, CPM, CPS1,
CPSF1, CRABP2, CTNND1, CTSZ, CWH43, CYC1, CYP2E1, DNASE2, DPP4, DPYD, EFHD1, EIF2S3, EIF5A, ELP5, EMX2, ENPP2, EPHX2, ERAP2, EXOSC4, EXT1, FAM3C, FCN1, FGFR2, FGL2, FKBP11,
FKBP4, FOLR1, FOXL2, FSD1, FTO, FXYD6, FZD2, GABRP, GANAB, GC, GGCX, GLIPR1, GOLM1, GPAA1, GPATCH8, GPHN, GREB1, GSE1, GSTP1, GULP1, HBD, HNMT, HOOK2, HSPB6, IARS2,
ID4, IFITM3, IFT57, IGF2BP3, IGFBP4, IGFBP5, INA, INHBB, INHBE, IRAK3, ISOC1, KCNG1, KCNK3, KCNN4, KLF11, KLHDC8A, LBP, LGALS1, LPAR6, LRRC17, LSM6, MAN1A2, MBD2, MDFIC, MEST,
MOGS, MPPED2, MRPL15, MRPL16, MRPS16, MSMB, MXI1, MYBL1, NCALD, NCAPG2, NDFIP1, NDST1, NECTIN3, NEFH, NEK2, NES, NEUROD1, NOTCH2, NPM3, NPR3, NR1H2, NREP, NUDT15, NUP85, OBSL1,
OSR2, PAFAH1B1, PAPSS1, PCOLCE2, PDGFD, PDLIM7, PEG10, PEG3, PFKM, PID1, PLA2G4A, PLAGL1, PLSCR3, PLXNB2, PNMA8A, POLR2I, POLR2J2, PON3, POSTN, PREPL, PRKCI, PSAT1, PSRC1, PTGER3, QTRT1,
R3HDM1, RAB2A, RAD23B, RAP1GAP2, RCBTB2, REXO2, RFC2, RFNG, RGS4, RHOBTB3, ROPN1B, RPIA, RRS1, RTN2, RUNX1T1, S100A6, SCGB2A1, SCRIB, SDC1, SEZ6L2, SFRP1, SFRP4, SIRT3, SLC14A1, SLC16A1,
SLC4A4, SLC6A15, SLCO1B3, SLF2, SLPI, SMARCA1, SMIM8, SMYD2, SNAI2, SPTSSA, SRBD1, SSBP3, SST, SSX2IP, STARD7, SUN1, SUPV3L1, SUSD4, TAGLN, TBC1D9B, TCTA, TFAP2A, TGFB1, TGFB1I1, THBS1,
TMED9, TMEM126B, TMEM176B, TP53I3, TRIB2, TRIM2, TRMT13, TSPAN5, TUG1, TXNDC9, UBE3C, VTCN1, WDR7, WT1, YWHAH, ZNF532

Down-regulated or lower (248):
ABCC3, THBS4, PHYH, ARHGEF2, VWA5A, F2RL1, PFKP, CLU, PRKCQ, DACH1, GPR137B, TDRD7, FOXO1, GPX3, VAT1, MLPH, ACD, TOX3, GATA3, TNFAIP6, TUBB2A, UTP14A, DUSP5, NDRG1, NAT1,
PSD3, RNF128, BAG3, IL6ST, HSD17B7, ERGIC3, ARMCX6, ELF4, AOPEP, NFIL3, ABLIM1, SCGB2A2, PDE10A, SUCO, TUFT1, MMP3, SMAD3, KRT20, LSM5, IDI1, S100P, HMOX1, IL7R, GSTZ1, IFI6,
GATA6, PIP4K2A, CXCL5, CKS2, UAP1, IRF7, PTPRCAP, CBLB, STK26, MEF2A, TPBG, ABCG1, PRKCZ, CEACAM6, MMD, HERPUD1, KCNJ15, MT1M, TSC22D3, CCL20, MB, PENK, RBM34, RGL1, HMG20B,
CXCL14, SH3BP4, GEM, CTSK, PLLP, JUND, RIT1, MAFB, DIP2C, CA12, ITM2A, GLDC, SCD, ATF3, SPRED2, EFNB2, RPS4Y1, SOX9, NEDD9, SLC12A2, AAMDC, GPRC5A, CASP7, KLRK1, SPP1,
APOLD1, KDM3A, CD9, PDE4D, RGS1, IL1RN, CXCL2, ADGRG2, TFF1, KRT10, CPA3, QKI, ITGAV, ZNF267, N4BP1, TMEM41B, JAG1, TBC1D4, PPARG, PCLAF, IQGAP2, ATP9A, INSIG1, SCYL3, BIN1,
TIPARP, ATP2B1, FAR2, SYBU, TFF3, DDIT4, LAMC2, FUCA1, TGFBR3, SLA, ADAMTS1, POF1B, RETREG1, NNMT, MAP1LC3B, PDZD2, MYO5C, CHRDL1, SERPINB6, LYPD3, DAB2, TNC, CDK17, PAK1, MAFF,
PI3, PCCB, NPC1, LPL, DUSP3, TRIM32, RGS2, TEX10, LIMCH1, LMCD1, PFKFB3, ARPP19, ACKR3, SLC19A2, TCN1, TCIM, SPINK4, RGCC, PPP2R2A, AGT, TNFAIP3, GLUL, FABP4, MMP9, SLCO2B1,
MAP3K8, PCNA, AKR1C3, BCAS1, WIPI1, MLF1, CXCL8, FGF13, ME1, APOD, OLFML2B, CYTH1, PXDC1, IER3, PPP1R16B, PMP22, SEMA4D, AGR2, SLC1A1, SDCBP, SLC7A8, MFHAS1, EIF5, MSMO1, ABHD2,
HEY1, NSDHL, OAS1, EFNA1, MEOX1, TNFAIP8, LSP1, TNIK, NAMPT, SDC4, JARID2, EMP2, IFI44L, IFI27, RELB, TMEM100, ISG20, MAF, ITM2C, DNAJC12, UGCG, SP110, BARD1, SLC7A11, PTPRE,
ADIRF, TSPAN13, THBD, MAGED1, HOPX, GALNT12, VWF, PLEKHB1, ZMIZ1, PLTP, HMGCS1, TFPI, ST6GALNAC2, SIK1, NQO1, COG2, AUTS2, LAMP5, CST3, ZNF189, FAM107A, CEACAM5, NEBL
